Organism: Homo sapiens
Source: Enrichr library LINCS L1000 Chem Pert
Set type: genes differentially expressed after treatment with a drug or compound
Resource: https://clue.io/

Up-regulated or higher (27):
NPR1, GRM1, AKAP13, FERMT2, CNOT8, DTNA, MFNG, SPICE1, DLGAP2, ABCE1, SIGLEC8, ALPG, ZNF274, ADA, TBC1D1, DDX31, CCDC30, HAVCR1, NFIL3, CAPN10, CDKN2D, CHD8, CALM1, GABBR2, MTF2,
CNOT3, ARMH3

Down-regulated or lower (34):
- ABCA4 (ATP binding cassette subfamily A member 4)
- ANKRA2 (ankyrin repeat family A member 2)
- ANKRD36BP2 (ankyrin repeat domain 36B pseudogene 2)
- ARIH2 (ariadne RBR E3 ubiquitin protein ligase 2)
- ASGR2 (asialoglycoprotein receptor 2)
- AVL9 (AVL9 cell migration associated)
- CALCRL (calcitonin receptor like receptor)
- CALML4 (calmodulin like 4)
- CCNB2 (cyclin B2)
- CD69 (CD69 molecule)
- CDC40 (cell division cycle 40)
- CHIC2 (cysteine rich hydrophobic domain 2)
- CHMP6 (charged multivesicular body protein 6)
- CNMD (chondromodulin)
- CYLD (CYLD lysine 63 deubiquitinase)
- DAG1 (dystroglycan 1)
- DIPK2B (divergent protein kinase domain 2B)
- DNAJB1 (DnaJ heat shock protein family (Hsp40) member B1)
- FAM149B1 (family with sequence similarity 149 member B1)
- GHR (growth hormone receptor)
- GRK3 (G protein-coupled receptor kinase 3)
- LILRA6 (leukocyte immunoglobulin like receptor A6)
- NALF2 (NALCN channel auxiliary factor 2)
- NTRK2 (neurotrophic receptor tyrosine kinase 2)
- PMS2P3 (PMS1 homolog 2, mismatch repair system component pseudogene 3)
- PNKP (polynucleotide kinase 3'-phosphatase)
- PPP2R3C (protein phosphatase 2 regulatory subunit B''gamma)
- PTPN6 (protein tyrosine phosphatase non-receptor type 6)
- SMARCD2 (SWI/SNF related BAF chromatin remodeling complex subunit D2)
- TEDC2 (tubulin epsilon and delta complex 2)
- TIMM17B (translocase of inner mitochondrial membrane 17B)
- ZNF821 (zinc finger protein 821)
- ZNF83 (zinc finger protein 83)
- ZNHIT2 (zinc finger HIT-type containing 2)

Gene list: CPC018 ASC 24H-sirolimus-10.0
